Gene list: SPSB4
Species: Homo sapiens
Database: Harmonizome dataset CM4AI KOLF21J CRISPRi Gene Perturbation Atlas
Description: splA/ryanodine receptor domain and SOCS box containing 4.  (NCBI Entrez Gene Database, 92369)
Set type: gene perturbation
Association: gene-gene perturbation associations by differential expression of gene A following perturbation of gene B
Measurement: gene expression by RNA-seq

Increased expression (299):
SYCP2, RTN2, HES3, CNTNAP4, RIMBP2, OR10A5, CXorf65, LMO1, LRRC56, HBA1, AIFM3, PAX2, PAX3, ARHGAP36, WNT3A, GLUD2, GPR6, SBK2, TPBGL, TMPRSS11F, HMGCLL1, RNF17, SOX1, SLC6A3, USP26,
SLC26A7, NPPC, TMEM176A, BTK, TUBB1, MUSK, ASPA, MPP4, ABCA4, SPAG6, FAM9B, PLA2G10, FGF9, DYRK2, GRM6, HIGD1C, ACADL, ABRA, TMEM52B, DBH, ACY3, C2orf78, GPR22, SPINT3, SP7,
SLC9C2, SPRR1B, ADGB, F7, B3GALT2, GNAT2, MUSTN1, SHD, DIO1, OR4D9, APOA1, SPMIP11, CFAP65, STING1, H2BC1, GNGT2, ERVW-1, ELFN2, CLDN16, RHCE, FRG2C, ABCC11, TRIM31, ADRB3, ASB9,
DERPC, SMIM38, PNMA6F, KIF1C-AS1, INSYN1, SHISAL2A, H3-7, CFAP299, GARIN6, ELOA2, DIPK1C, CPLANE2, RTL9, GASK1B, DEPP1, RASD1, GATA3, GATA5, ANXA13, ANXA10, SPMAP1, CLDN2, MTNR1B, CAPN14, RAB44,
OR4N2, IZUMO1, RLBP1, OR2A1, FPR1, TBX20, IDO2, SCRT1, TAS1R1, OOSP1, RBM44, GTSF1, SAA1, CDKN2A, PRRT4, APOBEC4, RNF113B, PDE1B, GDF10, L1CAM, NHLRC4, ZNF99, MS4A12, OR9Q1, S100A14,
MAB21L3, LRRIQ3, KLHL41, CAMK2B, BPIFB4, OR1M1, WFDC1, HMGCS2, NIPAL4, GSTT2B, C6orf163, EFCAB9, PCDHGB1, PCDHGB2, SPTBN5, LRRC46, CCL22, GNA15, KCNK2, SHOX2, KCNA6, EDN1, PSKH2, DRD4, LGALS14,
SERPINB5, SERPINB8, C22orf31, ZNF831, BTG4, FCER1G, GOLGA8K, PDK4, ART1, CLEC1A, TMPPE, NT5C1B, WNT7B, LMOD3, SERPINA5, KCNN4, SIAH3, MOS, CHRNA6, ITGB3, CRYBA1, EPHA5, BCL2A1, TBPL2, CD86,
TRPM5, AHSG, ASAH2, ADAM29, AGBL1, ALOX15B, NPAS4, DNAJC22, MSANTD1, IL37, ROM1, PSMA8, C19orf84, AGBL4, LPO, FCN3, LOXL4, ANKRD2, SLC51B, GRAPL, KRT15, IL12B, CEACAM20, NEUROD1, ZNF555,
NPPA, TUBB3, AZU1, RENBP, NEURL1, WARS2, MRPL36, NDUFA8, SLC39A1, ZBTB24, P2RX5, OR6A2, BARX1, MRS2, SAMD8, DNAJC18, CARF, TMSB10, ZNF57, PBXIP1, GZF1, COPS5, VCAN, B9D2, MED28,
EIF4G3, ZSCAN16, BEX3, SNRPG, SCP2, APPL1, PRKRA, PCED1B, CYP2F1, SIN3B, GALNT17, TBC1D15, WNT5A, PLEKHA2, HADHA, CCN1, CAPN12, ZFP36L2, PPHLN1, GJB7, LSM11, CD160, ENOPH1, NDUFB8, ABCG5,
GCLM, SMOC2, TMEM145, PCDH17, PSMG1, SNAPC2, ARL4A, JAK1, C10orf105, RHBDL1, TAFA1, ZNF404, GAB3, ADAMTS4, FCSK, RASL11A, SLC15A3, BET1, TBC1D8, EME2, BUB1B-PAK6, RABL2A, INTS13, IFT43, NDRG4,
PTEN, SMIM20, EIF3K, ZNF385C, MGST1, DYNLT1, TOP1, CUEDC2, C3orf38, CALCRL, PECR, GOLGA6L9, PSMD4, TTYH1, BCCIP, ART5, VDAC2, VPS11, DDRGK1, MAP3K4, CIPC, RECK, PREX2, NKIRAS1

Decreased expression (156):
CLN5, DCAF12L2, PRR19, NXPH3, CACNG4, FES, SYNPO2L, ABCG8, SUSD5, ADGRG3, PKHD1L1, GABRD, TNFSF9, OR2A14, TMEM213, TCN1, ACOT1, NOXRED1, GABRB2, PCDHA1, CBFA2T3, TPH1, VEZF1, ZMYND10, CLDN18,
JSRP1, FAM229A, SMPD3, ACSBG2, SIGLEC10, CISH, ARHGEF15, PAH, BMP8B, INSL3, SPATA31H1, SLC35F6, GPR150, PCDHAC1, THRSP, BHLHE40, OXTR, SFRP5, RELN, RUNX1T1, IREB2, OSBPL1A, TMEM102, NRXN3, HSD17B7,
RNPS1, ZNF707, FAM219B, MTPN, PHOSPHO2, UNKL, SEMA7A, PHC1, SEMA6B, GPR39, MTUS2, BMERB1, IL7, C7orf25, CLEC2L, PSPN, UNC5CL, MYT1, SLC1A2, ZFHX4, SCARB1, ALDH5A1, GPX7, TMEM79, APOBEC2,
STK31, VILL, PTPRF, SVIL, ACVR2A, CCNJL, RNF4, NPRL3, OSBPL2, GAB2, PTPRS, HAPLN3, SMO, SLC25A29, URB1, TMOD3, PWWP3B, TGFBR3L, ECT2L, ARID5B, TRIM25, STAT5A, CEACAM19, SLC60A1, PRSS23,
ROBO1, LINC02983, INSC, KBTBD2, STBD1, ARSD, RNF13, FARSA, BCL9L, CBARP, TMEM74B, SLC26A11, SETDB2, SYT16, SRP54, SNRNP40, PGAP1, HSD11B2, CEP44, UNC93B1, TRAPPC13, ABCC6, MALL, LRMDA, SLC25A23,
ZNF737, GLYR1, PHLPP2, BFAR, CPT1A, CDK13, CREBBP, AKAP10, IMPDH1, TRIM16, PUS10, C19orf73, KDR, AK6, ISCA2, NANOGP8, ALG3, PDGFA, ARK2C, CCDC157, LAMC1, ZBTB11, WASL, STOX1, NRK,
RRP12, RBM15, NDUFA11, AGPAT5, PEX2, NUP85
